# CPC004 MCF7 6H-bithionate sodium-10.0

Organism: Homo sapiens
Source: Enrichr library LINCS L1000 Chem Pert
Set type: genes differentially expressed after treatment with a drug or compound
Resource: https://clue.io/

Up-regulated or higher (42):
ADCY2, ADH5, ALPG, ANGEL2, ASRGL1, AURKA, BLNK, BLOC1S1, CAT, CBLB, CBLL1, CLEC4A, DOCK9, EI24, FBXL12, GATA3, GRID2, HEMK1, HESX1, HSD17B11, HTR3A, IFT122, IL6ST, INHBE, KAT7,
KCNJ12, KHDRBS3, LGR4, MAU2, MVB12B, PRCP, PRY, SMNDC1, SNCA, TRIM13, ZNF783, ZNHIT2, ZNHIT3, ZSCAN12, ZSCAN16, ZYX, ZZEF1

Down-regulated or lower (13):
CCL4 CDT1 CORIN DOCK6 EED ENPP1 GUCY1A2 HSPH1 MELK NALF2 NR0B2 PRAMEF11 YRDC
